Organism: Homo sapiens
Source: Harmonizome dataset LINCS L1000 CMAP Signatures of Differentially Expressed Genes for Small Molecules
Set type: small molecule perturbation
Association: gene-small molecule associations by differential expression of gene following small molecule perturbation
Measurement: gene expression by L1000 assay

Increased expression (57):
ACAT2, AKR1C1, AKR1C2, ALDH1A1, APOD, ASPH, BASP1, BZW2, CA12, CCNG2, CHN2, CILP, CRYBG1, CST3, CYP51A1, DDIT4, DHCR7, DPYSL2, EPHX1, EPS8, FADS1, FDFT1, FDPS, G6PD, GAA,
GSN, GSTM3, HMGCR, HMGCS1, HSD17B7, IDI1, IDS, IGFBP2, INSIG1, JUND, LAMA3, LDLR, LSS, MEGF9, MMP1, MSMO1, MTSS1, MVP, NEAT1, NPC1, NSDHL, PHGDH, PLAAT3, PSAP, S100A11,
SC5D, SCD, SQLE, SQSTM1, SREBF2, TKT, TXNIP

Decreased expression (10):
AGPAT5, CCND2, CXCL8, DDX21, FASTKD1, KIF20A, LUM, ME2, MT1M, POSTN

Gene set: BRD-A06276885_N-Benzylnaltrindole hydrochloride_PC3_24.0_h_10.0_um
